Organism: Homo sapiens
Source: Harmonizome dataset Tahoe Therapeutics Tahoe 100M Perturbation Atlas
Set type: drug perturbation
Association: gene-drug perturbation associations by differential expression of gene following drug perturbation
Measurement: gene expression by RNA-seq

Increased expression (100):
- IGFBP3 (insulin like growth factor binding protein 3)
- EIF3A (eukaryotic translation initiation factor 3 subunit A)
- SPTBN1 (spectrin beta, non-erythrocytic 1)
- ITGB1 (integrin subunit beta 1)
- SLC20A1 (solute carrier family 20 member 1)
- RPL37A (ribosomal protein L37a)
- INPP4B (inositol polyphosphate-4-phosphatase type II B)
- NPSR1 (neuropeptide S receptor 1)
- PLEC (plectin)
- SRRM2 (serine/arginine repetitive matrix 2)
- EHBP1 (EH domain binding protein 1)
- NPM1 (nucleophosmin 1)
- SEMA3B (semaphorin 3B)
- HERC4 (HECT and RLD domain containing E3 ubiquitin protein ligase 4)
- MPRIP (myosin phosphatase Rho interacting protein)
- CALM2 (calmodulin 2)
- PTK2 (protein tyrosine kinase 2)
- PTPRN2 (protein tyrosine phosphatase receptor type N2)
- TXNRD1 (thioredoxin reductase 1)
- NCOA3 (nuclear receptor coactivator 3)
- TRIP12 (thyroid hormone receptor interactor 12)
- PMM2 (phosphomannomutase 2)
- EEF1A1 (eukaryotic translation elongation factor 1 alpha 1)
- AHNAK2 (AHNAK nucleoprotein 2)
- GARS1 (glycyl-tRNA synthetase 1)
- GREB1L (GREB1 like retinoic acid receptor coactivator)
- GULP1 (GULP PTB domain containing engulfment adaptor 1)
- FLNA (filamin A)
- SLC35F3 (solute carrier family 35 member F3)
- LMTK2 (lemur tail kinase 2)
- GCNT3 (glucosaminyl (N-acetyl) transferase 3, mucin type)
- ZC3H13 (zinc finger CCCH-type containing 13)
- ATG16L1 (autophagy related 16 like 1)
- HSPA8 (heat shock protein family A (Hsp70) member 8)
- SET (SET nuclear proto-oncogene)
- LMO7 (LIM domain 7)
- NCKAP1 (NCK associated protein 1)
- SMC3 (structural maintenance of chromosomes 3)
- ARGLU1 (arginine and glutamate rich 1)
- RPLP2 (ribosomal protein lateral stalk subunit P2)
- SLTM (SAFB like transcription modulator)
- CYP3A5 (cytochrome P450 family 3 subfamily A member 5)
- THSD4 (thrombospondin type 1 domain containing 4)
- DHRS9 (dehydrogenase/reductase 9)
- SIK3 (SIK family kinase 3)
- RASAL2 (RAS protein activator like 2)
- INPP5D (inositol polyphosphate-5-phosphatase D)
- PRKG1 (protein kinase cGMP-dependent 1)
- RABGAP1L (RAB GTPase activating protein 1 like)
- RPS3 (ribosomal protein S3)
- EIF4B (eukaryotic translation initiation factor 4B)
- MYH9 (myosin heavy chain 9)
- GCC2 (GRIP and coiled-coil domain containing 2)
- PDE4D (phosphodiesterase 4D)
- RPS27A (ribosomal protein S27a)
- ANXA3 (annexin A3)
- COL17A1 (collagen type XVII alpha 1 chain)
- HMGA2 (high mobility group AT-hook 2)
- HDGF (heparin binding growth factor)
- RPS3A (ribosomal protein S3A)
- PUM2 (pumilio RNA binding family member 2)
- RPS12 (ribosomal protein S12)
- TTC3 (tetratricopeptide repeat domain 3)
- PPARG (peroxisome proliferator activated receptor gamma)
- SLC2A13 (solute carrier family 2 member 13)
- CTTN (cortactin)
- ANTXR2 (ANTXR cell adhesion molecule 2)
- ITCH (itchy E3 ubiquitin protein ligase)
- IGFBP1 (insulin like growth factor binding protein 1)
- LAMC2 (laminin subunit gamma 2)
- MBOAT2 (membrane bound glycerophospholipid O-acyltransferase 2)
- CDK13 (cyclin dependent kinase 13)
- KLC1 (kinesin light chain 1)
- VPS13B (vacuolar protein sorting 13 homolog B)
- DDX46 (DEAD-box helicase 46)
- GFPT1 (glutamine--fructose-6-phosphate transaminase 1)
- CHD9 (chromodomain helicase DNA binding protein 9)
- ZFC3H1 (zinc finger C3H1-type containing)
- MON2 (MON2 regulator of endosome-to-Golgi trafficking)
- ZCCHC7 (zinc finger CCHC-type containing 7)
- SAFB2 (scaffold attachment factor B2)
- DOCK1 (dedicator of cytokinesis 1)
- FNIP1 (folliculin interacting protein 1)
- PPP6R3 (protein phosphatase 6 regulatory subunit 3)
- AAK1 (AP2 associated kinase 1)
- XYLT1 (xylosyltransferase 1)
- AATF (apoptosis antagonizing transcription factor)
- ABHD17C (abhydrolase domain containing 17C, depalmitoylase)
- ZNF706 (zinc finger protein 706)
- KCNQ3 (potassium voltage-gated channel subfamily Q member 3)
- VPS53 (VPS53 subunit of GARP complex)
- ILRUN (inflammation and lipid regulator with UBA-like and NBR1-like domains)
- OGT (O-linked N-acetylglucosamine (GlcNAc) transferase)
- NR6A1 (nuclear receptor subfamily 6 group A member 1)
- POU2F1 (POU class 2 homeobox 1)
- FERMT1 (FERM domain containing kindlin 1)
- DDX60L (DExD/H-box 60 like)
- KRT18 (keratin 18)
- RASA3 (RAS p21 protein activator 3)
- ERC1 (ELKS/RAB6-interacting/CAST family member 1)

Decreased expression (100):
ARPC1B NDRG1 GAPDH BAIAP2L1 SMURF1 PABPC1 TMSB10 LDHA S100A10 ERO1A ERRFI1 HMGA1 POTEF SDC4 VIM ZFP36L1 YWHAZ UBA6 RIOK3 ITGA6 S100A11 TSC22D2 ANXA2 ESYT2 FAM107B
MUC17 PGK1 DSG2 GRB10 B2M EZR SLC38A2 PHLDA1 LOC112694756 NFAT5 FAM3C LAMB3 TNFRSF6B TBC1D8 RPL35A EGR1 PTMA RTN4 PERP FGD6 SERPINB1 RPLP1 MARCKS VEZT TXNIP
SEPTIN7 FTL FTH1 ARPC2 MYO1E GPRC5A RICTOR TMBIM1 ACTN4 RBPJ EIF1 KCNK1 ARHGAP42 FOSL1 CDCP1 DPY19L1 EMP1 TMBIM6 ITGB4 ADAM9 ITGA2 MRPS6 PKM FBXO11 KRT19
HSPD1 RPLP0 S100A6 RAB1A CAP1 SH3BGRL3 YWHAB MYL12B WASF2 VCL KCMF1 JMJD1C NPTN ARPC1A TAX1BP1 CEACAM6 ADNP PARD3 RPL7 MYOF RABGEF1 PICALM EFNA5 CAPZA1 PTPN12

Gene set: Docetaxel (Trihydrate)_AsPC-1
Docetaxel (Trihydrate) perturbation in AsPC-1 cell line (Tahoe Therapeutics)
